Gene list: CRCGN015_MCF10A.TP53.M_24H:N08
Species: Homo sapiens
Database: Harmonizome dataset Carcinogenome Chemical Perturbation Carcinogenicity Signatures
Description: isobutyl nitrite 32.1 um perturbation at 24 h in MCF10A.TP53.M (Carcinogenome)
Set type: small molecule perturbation
Association: gene-small molecule perturbation associations by differential expression of gene following small molecule perturbation
Measurement: gene expression by L1000 assay

Increased expression (65):
ADO GPER1 ADAM10 CXCR4 MAP7 IKBKE GATA3 ACAA1 IGHMBP2 RSPH10B2 CRTC3 GCC1 NUP205 CSTF1 PDLIM1 DCAF17 ZNF510 PCNA CD5 HELZ WDR4 KANSL2 EDF1 NIT2 ZBED5
RBM28 ZNF267 SOX15 HBB LRRN3 REEP4 SLC35H1 EEIG1 PMP2 MACIR TRIM32 S100PBP POLR2L LSM8 LIPC RAB5IF TLCD3A TULP4 ATOX1 URM1 TCFL5 YTHDF3 TGFBR1 LARP4 RNF113A
CYREN PIGT OLFML2B SNRNP35 SCAND1 ARID5B SEC16A ECPAS DUS2 RBL1 GALNT14 KRT33B CHL1 PTER PPP1CA

Decreased expression (64):
- CHMP4B (charged multivesicular body protein 4B)
- CDC20 (cell division cycle 20)
- STMN1 (stathmin 1)
- STXBP2 (syntaxin binding protein 2)
- HTRA1 (HtrA serine peptidase 1)
- ATP6V1D (ATPase H+ transporting V1 subunit D)
- PLA1A (phospholipase A1 member A)
- GMPR (guanosine monophosphate reductase)
- LRRC42 (leucine rich repeat containing 42)
- NMU (neuromedin U)
- TKT (transketolase)
- CUEDC1 (CUE domain containing 1)
- TRHDE (thyrotropin releasing hormone degrading enzyme)
- VTI1B (vesicle transport through interaction with t-SNAREs 1B)
- UCKL1 (uridine-cytidine kinase 1 like 1)
- TCEAL9 (transcription elongation factor A like 9)
- FAIM (Fas apoptotic inhibitory molecule)
- DNAJA2 (DnaJ heat shock protein family (Hsp40) member A2)
- BLNK (B cell linker)
- RNASE6 (ribonuclease A family member 6)
- ARMCX2 (armadillo repeat containing X-linked 2)
- FBRS (fibrosin)
- EEF1AKMT3 (EEF1A lysine methyltransferase 3)
- CNN3 (calponin 3)
- PPIC (peptidylprolyl isomerase C)
- MED8 (mediator complex subunit 8)
- CPM (carboxypeptidase M)
- PDGFD (platelet derived growth factor D)
- METTL25B (methyltransferase like 25B)
- HDAC5 (histone deacetylase 5)
- XK (X-linked Kx blood group antigen, Kell and VPS13A binding protein)
- BBOF1 (basal body orientation factor 1)
- SLCO2A1 (solute carrier organic anion transporter family member 2A1)
- PHF1 (PHD finger protein 1)
- FOXK2 (forkhead box K2)
- NINL (ninein like)
- XRCC1 (X-ray repair cross complementing 1)
- LEFTY1 (left-right determination factor 1)
- CKB (creatine kinase B)
- VASP (vasodilator stimulated phosphoprotein)
- MRPL37 (mitochondrial ribosomal protein L37)
- SLC39A7 (solute carrier family 39 member 7)
- SCGB2A1 (secretoglobin family 2A member 1)
- LRRC17 (leucine rich repeat containing 17)
- KATNIP (katanin interacting protein)
- GID8 (GID complex subunit 8 homolog)
- GNE (glucosamine (UDP-N-acetyl)-2-epimerase/N-acetylmannosamine kinase)
- SPARCL1 (SPARC like 1)
- EMC3 (ER membrane protein complex subunit 3)
- SZT2 (SZT2 subunit of KICSTOR complex)
- TOE1 (target of EGR1, exonuclease)
- H1-2 (H1.2 linker histone, cluster member)
- DDN (dendrin)
- PLPP6 (phospholipid phosphatase 6)
- GPRASP1 (G protein-coupled receptor associated sorting protein 1)
- H1-0 (H1.0 linker histone)
- NPTX1 (neuronal pentraxin 1)
- ARG2 (arginase 2)
- ERMAP (erythroblast membrane associated protein (Scianna blood group))
- HOXB2 (homeobox B2)
- VPS35L (VPS35 endosomal protein sorting factor like)
- PITPNM1 (phosphatidylinositol transfer protein membrane associated 1)
- MARCHF2 (membrane associated ring-CH-type finger 2)
- TAF11 (TATA-box binding protein associated factor 11)
